# Dicer1 KO mouse GSE16923 sample 1457

Organism: Mus musculus
Source: Enrichr library Gene Perturbations from GEO
Set type: genes differentially expressed after knockdown, knockout, mutation or overexpression of the named gene
Resource: http://www.ncbi.nlm.nih.gov/geo/

Up-regulated or higher (451):
1810010H24Rik, 2310067E19Rik, 8030474K03Rik, Abca1, Abcd1, Acot10, Acot9, Acox1, Acsf2, Acss2, Adam10, Adam9, Adap1, Adap2, Adgre5, Adgrg1, Adgrg6, Aff1, Ahnak, AI464131, Ak4, Aldh3a1, Alpl, Alyreffm9, Ank,
Ankib1, Ankrd52, Ano1, Anxa1, Anxa2, Anxa3, Hap1, Apobec2, Aqp3, Arhgap42, Arhgdib, Arhgef10l, Arhgef3, Arpin, Ash1l, Aspa, Atp2a3, Atp6ap2, Atp8b2, Atp9a, Atxn1, B2m, Bahd1, Baz2b, BC021614,
Bche, Bhmt2, Bmi1, Bmp2k, Cadm4, Calcoco2, Capn2, Cavin3, Ccdc141, Ccdc43, Ccdc73, Ccnd2, Cd109, Cd24a, Cd38, Cd55, Cd63, Cd68, Cd99l2, Cdk19, Cdkn1a, Cds1, Ceacam1, Cemip, Cers3,
Cfh, Cfp, Chic1, Chm, Chmp1b2, Cldn3, Clic1, Clock, Cltb, Cnot6l, Cobl, Coxfa4l3, Cpe, Cstb, Cyba, Cyp2s1, Cyp4f39, Dazap2, Dcaf6, Ddc, Ddhd1, Ddx60, Dennd1b, Dglucy, Dmgdh,
Dnajc6, Dner, Dpp4, Dpysl3, Dsg2, Dstyk, Dusp14, Dusp16, E030011O05Rik, Ebp, Eea1, Eef2k, Efhb, Egfl6, Eif1ad6, Eif1ad7, Elf1, Elf3, Elk4, Elovl7, Emp1, Ephx1, Ephx2, Erap1, Erbb3,
Fam120c, Fam81a, Fat2, Fcgr2b, Fcgrt, Fetub, Fkbp6, Flvcr2, Fmr1nb, Fry, Fstl1, Fthl17e, Fthl17f, Fxyd6, Fzd6, Gadd45b, Galnt6, Gbp4, Gcnt3, Ggta1, Gjb5, Glrx, Gm9, Gpc4, Gpkow,
Gprc5a, Gpx2, Gramd1b, Grik3, Grin1, Grn, Gsdmd, Gsn, Gss, Gstm1, Gsto1, Gucy1a2, H19, Hal, Hcfc2, Hck, Hes1, Hexb, Hhip, Hipk3, Hopx, Hormad1, Hp1bp3, Hspb8, Htra1,
Id2, Idh2, Igf2bp2, Igfbp7, Igk-V4, Il13ra1, Il2rg, Inhbb, Irak2, Irak3, Irgm1, Itga9, Itgav, Itgb3, Itm2b, Jak1, Jak2, Kank4, Kat2b, Kdr, Khnyn, Mpp1, Kirrel1, Kit, Klf2,
Klf8, Klk10, Klk11, Krt17, Krt19, Krtdap, Lamc2, Lamp2, Laptm5, Lats2, Lgals3, Lgals8, Lix1, Lix1l, Lonrf1, Lonrf2, Loxl4, Lxn, Ly6a, Ly75, Lyn, M1ap, Magea9, Magec2, Mall,
Map3k5, Mapt, MARC2, Mbd2, Meis2, Mgat4a, Mgat5, Mir23b, Mir27b, Mme, Mov10, Mpc1, Pfn2, Mpzl2, Mras, Msantd5f10, Msl3, Msln, Psap, Mtm1, Mtmr1, Mybl1, Myo1e, Nmi, Naaa, Napsa,
Ncam1, Ncoa1, Ndn, Nfib, Nfkbia, Niban1, Nid1, Nipal2, Nptn, Nqo1, Nxt2, Oas1a, Oas1c, Oas2, Ociad2, Osbpl3, Ostf1, Otud6a, Oxct1, Pabir2, Parva, Pcolce2, Pdcl2, Pde4d, Pdgfc,
Pglyrp1, Pgrmc1, Phf11d, Phlpp2, Pik3r3, Pknox2, Pla2g4e, Pla2g7, Plaur, Plce1, Plekha2, Plekha6, Plekhh1, Plscr1, Plscr2, Plxnb2, Pmepa1, Pnma5, Pof1b, Porcn, Pramel13, Prdm1, Prdm14, Prex2, Prickle2,
Prkx, Prr11, Prr13, Prss35, Ptges, Ptgr1, Ptgs2, Ptprj, Pvr, Pygb, Qpct, Rab11fip5, Rab29, Rab8b, Radx, Rasgef1a, Rbl2, Rbm44, Reep1, Rel, Rhob, Rhox6, Rhox9, Rin3, Rnf128,
Rnf13, Rnf213, Rnh1, Robo4, Rpia, Rpl10l, S100a11, S100a14, S100a6, Saa3, Scnn1a, Scrn1, Sdc2, Sdr39u1, Sema5a, Senp7, Serpinb1a, Serpinb6c, Serpinb9b, Serpine1, Sfrp1, Sfxn3, Sgms2, Sh3pxd2a, Sh3rf2,
Sh3tc1, Shtn1, Skida1, Slc13a5, Slc15a1, Slc25a20, Slc26a2, Slc29a3, Slc35b4, Slc36a1, Slc38a5, Slc52a3, Slc5a1, Slc6a1, Slc6a8, Slco2a1, Smc1b, Smim14, Smyd1, Snx7, Sohlh2, Sorl1, Sparc, Spire2, Sri,
St14, St8sia1, Stambp, Stard8, Stat1, Sting1, Stom, Susd2, Syap1, Syde1, Tacstd2, Taf9b, Tagln2, Tagln3, Tapbp, Tbc1d25, Tbc1d8b, Tbx20, Tbx3, Me1, Tcstv2c, Tdrp, Tex11, Tex13b, Tfcp2l1,
Tgm2, Tgm3, Tgtp1, Timp1, Timp3, Tmem106a, Tmem123, Tmem18, Tmem229b, Tmem64, Tmem87b, Tmsb4x, Tmtc2, Tnfrsf21, Tob1, Trap1a, Trappc2, Trim12c, Trim16, Trmt2b, Trps1, Tspan1, Tspan32, Ttll6, Tuba3a,
Tuba3b, Tubb2a, Tubb2a-ps2, Tubb2b, Txndc16, Ugdh, Usp25, Vaultrc5, Vax2, Vim, Vstm5, Wfdc2, Xaf1, Xlr5a, Zbp1, Zbtb10, Zbtb38, Zc3hav1, Zdhhc9, Zfp229, Zfp367, Zfp951, Zhx1, Zscan4b, Zyg11a

Down-regulated or lower (149):
- 2610528J11Rik (RIKEN cDNA 2610528J11 gene)
- Acot1 (acyl-CoA thioesterase 1)
- Acta2 (actin alpha 2, smooth muscle, aorta)
- Adgrl1 (adhesion G protein-coupled receptor L1)
- Adk (adenosine kinase)
- Akr1b8 (aldo-keto reductase family 1, member B8)
- Ap1s3 (adaptor-related protein complex AP-1, sigma 3)
- Arhgap10 (Rho GTPase activating protein 10)
- Arhgef25 (Rho guanine nucleotide exchange factor 25)
- Armcx2 (armadillo repeat containing, X-linked 2)
- Arrb1 (arrestin, beta 1)
- B3gnt7 (UDP-GlcNAc:betaGal beta-1,3-N-acetylglucosaminyltransferase 7)
- BC067074
- Bmerb1 (bMERB domain containing 1)
- Bmp4 (bone morphogenetic protein 4)
- Ca4 (carbonic anhydrase 4)
- Cacng7 (calcium channel, voltage-dependent, gamma subunit 7)
- Camkv (CaM kinase-like vesicle-associated)
- Catsperg1 (cation channel sperm associated auxiliary subunit gamma 1)
- Ccdc125 (coiled-coil domain containing 125)
- Cecr2 (CECR2, histone acetyl-lysine reader)
- Cemip2 (cell migration inducing hyaluronidase 2)
- Cers4 (ceramide synthase 4)
- Clgn (calmegin)
- Clip3 (CAP-GLY domain containing linker protein 3)
- Cnn1 (calponin 1)
- Crmp1 (collapsin response mediator protein 1)
- Cubn (cubilin)
- Cysltr1 (cysteinyl leukotriene receptor 1)
- Dab2 (disabled 2, mitogen-responsive phosphoprotein)
- Dhrs7 (dehydrogenase/reductase 7)
- Dicer1 (dicer 1, ribonuclease type III)
- Dnmt3a (DNA methyltransferase 3A)
- Dnmt3b (DNA methyltransferase 3B)
- Dnmt3l (DNA methyltransferase 3-like)
- Dppa3 (developmental pluripotency-associated 3)
- Dusp4 (dual specificity phosphatase 4)
- Eef1akmt1 (EEF1A alpha lysine methyltransferase 1)
- Efnb2 (ephrin B2)
- Efs (embryonal Fyn-associated substrate)
- Eif2s3y (eukaryotic translation initiation factor 2, subunit 3, structural gene Y-linked)
- Elovl4 (ELOVL fatty acid elongase 4)
- Enpp2 (ectonucleotide pyrophosphatase/phosphodiesterase 2)
- Fabp3 (fatty acid binding protein 3, muscle and heart)
- Fblim1 (filamin binding LIM protein 1)
- Fgfr2 (fibroblast growth factor receptor 2)
- Fkbp11 (FK506 binding protein 11)
- Flnc (filamin C, gamma)
- Fndc3c1 (fibronectin type III domain containing 3C1)
- Foxp1 (forkhead box P1)
- Frem2 (Fras1 related extracellular matrix protein 2)
- G530011O06Rik (RIKEN cDNA G530011O06 gene)
- Gadd45g (growth arrest and DNA-damage-inducible 45 gamma)
- Gap43 (growth associated protein 43)
- Gbx2 (gastrulation brain homeobox 2)
- Gja1 (gap junction protein, alpha 1)
- Glipr2 (GLI pathogenesis-related 2)
- Glt1d1 (glycosyltransferase 1 domain containing 1)
- Gm9927 (predicted gene 9927)
- Gtsf1l (gametocyte specific factor 1-like)
- Has2 (hyaluronan synthase 2)
- Hunk (hormonally upregulated Neu-associated kinase)
- Icosl (icos ligand)
- Igf2bp3 (insulin-like growth factor 2 mRNA binding protein 3)
- Ina (internexin neuronal intermediate filament protein, alpha)
- Jph1 (junctophilin 1)
- Klf12 (Kruppel-like transcription factor 12)
- Lamb1 (laminin B1)
- Lef1 (lymphoid enhancer binding factor 1)
- Lin28a (lin-28 homolog A)
- Lrp2 (low density lipoprotein receptor-related protein 2)
- Ly6e (lymphocyte antigen 6 family member E)
- Map7d3 (MAP7 domain containing 3)
- Mest (mesoderm specific transcript)
- Mid1 (midline 1)
- Mir363 (microRNA 363)
- Mup6 (major urinary protein 6)
- Myl9 (myosin, light polypeptide 9, regulatory)
- Naprt (nicotinate phosphoribosyltransferase)
- Neurod1 (neurogenic differentiation 1)
- Nexn (nexilin)
- Nkain1 (Na+/K+ transporting ATPase interacting 1)
- Myc (Myc proto-oncogene, bHLH transcription factor)
- Notch3 (notch 3)
- Nrsn1 (neurensin 1)
- Nt5dc2 (5'-nucleotidase domain containing 2)
- Pde2a (phosphodiesterase 2A, cGMP-stimulated)
- Pdpn (podoplanin)
- Pdzd4 (PDZ domain containing 4)
- Peg10 (paternally expressed 10)
- Phgdh (3-phosphoglycerate dehydrogenase)
- Phlda2 (pleckstrin homology like domain, family A, member 2)
- Pi4k2b (phosphatidylinositol 4-kinase type 2 beta)
- Pim1 (Pim1, proto-oncogene, serine/threonine kinase)
- Pim2 (Pim2, proto-oncogene, serine/threonine kinase)
- Pla2g1b (phospholipase A2, group IB, pancreas)
- Plac8 (placenta-specific 8)
- Plcg2 (phospholipase C, gamma 2)
- Polr1has (RNA polymerase I subunit H, antisense)
- Ppp1r11 (protein phosphatase 1, regulatory inhibitor subunit 11)
- Prodh (proline dehydrogenase)
- Prps2 (phosphoribosyl pyrophosphate synthetase 2)
- Prss41 (serine protease 41)
- Pttg1 (pituitary tumor-transforming gene 1)
- Ramp3 (receptor (calcitonin) activity modifying protein 3)
- Rangrf (RAN guanine nucleotide release factor)
- Rapgef5 (Rap guanine nucleotide exchange factor (GEF) 5)
- Rasgrp2 (RAS, guanyl releasing protein 2)
- Rasgrp4 (RAS guanyl releasing protein 4)
- Raver2 (ribonucleoprotein, PTB-binding 2)
- Rn4.5s (4.5S RNA)
- Rps23rg1 (ribosomal protein S23, retrogene 1)
- Rragb (Ras-related GTP binding B)
- Satb1 (special AT-rich sequence binding protein 1)
- Sema6a (sema domain, transmembrane domain (TM), and cytoplasmic domain, (semaphorin) 6A)
- Septin1 (septin 1)
- Serpine2 (serine (or cysteine) peptidase inhibitor, clade E, member 2)
- Sfrp2 (secreted frizzled-related protein 2)
- Skil (SKI-like proto-oncogene)
- Slc1a3 (solute carrier family 1 (glial high affinity glutamate transporter), member 3)
- Slc23a1 (solute carrier family 23 (nucleobase transporters), member 1)
- Slc38a4 (solute carrier family 38, member 4)
- Slc40a1 (solute carrier family 40 (iron-regulated transporter), member 1)
- Slc43a1 (solute carrier family 43, member 1)
- Snhg5 (small nucleolar RNA host gene 5)
- Snrpn (small nuclear ribonucleoprotein N)
- Sox4 (SRY (sex determining region Y)-box 4)
- Spry2 (sprouty RTK signaling antagonist 2)
- Srl (sarcalumenin)
- Steap1 (six transmembrane epithelial antigen of the prostate 1)
- Stk26 (serine/threonine kinase 26)
- Stox2 (storkhead box 2)
- Syde2 (synapse defective 1, Rho GTPase, homolog 2 (C. elegans))
- Tagln (transgelin)
- Tdrd12 (tudor domain containing 12)
- Tdrd5 (tudor domain containing 5)
- Tenm3 (teneurin transmembrane protein 3)
- Tmem54 (transmembrane protein 54)
- Tomm5 (translocase of outer mitochondrial membrane 5)
- Tspan4 (tetraspanin 4)
- Tspan6 (tetraspanin 6)
- Tspan7 (tetraspanin 7)
- Upp1 (uridine phosphorylase 1)
- Usp26 (ubiquitin specific peptidase 26)
- Usp44 (ubiquitin specific peptidase 44)
- Uty (ubiquitously transcribed tetratricopeptide repeat containing, Y-linked)
- Vrtn (vertebrae development associated)
- Ydjc (YdjC homolog (bacterial))
- Zfp57 (zinc finger protein 57)

Study: GSE16923
